Estradiol G1E-ER-GATA-1 cells 1 uM 48 hrs GSE74371
Mus musculus, Enrichr library RNA-Seq Disease Gene and Drug Signatures from GEO

Study: GSE74371
Set type: genes differentially expressed between conditions of a GEO RNA-seq study
Resource: http://www.ncbi.nlm.nih.gov/geo/

Up-regulated or higher (496):
Gse1, Tsc1, Atp6v0c, Gclm, Ccrl2, Tulp4, Dgkz, Dop1b, Ypel3, Slc6a9, Foxo3, Lmtk2, Snap29, Prkcd, Slc39a8, Lpin1, Vmn1r-ps128, Flcn, Nhsl3, Nfatc2ip, Trp53inp1, Dennd5a, Rnd2, Ubc, Tmbim1,
Gucd1, Rab8b, Ccng2, Rogdi, Irs2, Crebrf, Taok1, Paip2, Epn1, Pheta2, St3gal5, Glrx5, Acox1, Ttyh3, Rab43, Mtmr3, Spta1, Erbin, Tspan33, Epb41, Atp8a1, Tpp1, Pcyt1a, Bach1, Pip5k1b,
Hace1, Samd14, Mafg, Renbp, Cited4, Tmem184a, Washc2, Atl2, Hbb-y, Kdm3a, Rnf19b, B4galt1, Twsg1, Mark2, Ctns, Sec62, Uba7, Arhgef12, Adipor1, Csf2rb, Slc20a1, Brox, Rnf181, Gas2l1, Bcl2l13,
Ubn1, Sppl3, Ucp2, Eif1ad6, Ptdss2, Rb1, Itgb3, Slc38a6, Slc22a23, Zfp36, Gdpd3, Pip5k1a, Zfand6, Isca1, Ypel2, Tnrc6a, Plin2, Mob1b, Eif1ad3, Hba-a1, Gvin4, Zswim8, Ppp1r13b, Rbm38, Wdr81,
Carhsp1, Atosb, Cnppd1, Arhgap45, Vat1, Cish, Fbxl3, Gfi1b, Nfe2, Mapkapk3, Elf1, Fech, Atg9a, Derl1, Slc30a1, P2rx7, Gabarap, Impact, Slc9a1, Pdcd4, Cyth3, Clcn3, Prr13, Nyx, Zfp773,
Med13l, Dtx3, Mpp1, Add1, Ncor1, Gabarapl2, Rnasel, Uap1l1, Golgb1, Mxi1, Tpm1, Zfp954, Fcho2, Grina, Tax1bp1, Bbc3, Rcor1, Klf3, Rmnd5a, Aff4, Slc25a36, Ell2, Phospho1, Dstyk, Bax,
Sun2, Rev1, Hdac5, Vps13d, Prkab1, Zc3hav1, Pim1, Cpeb4, Calcoco1, Slc43a3, Nucb1, Tmcc2, Matn1, Hectd4, Smcr8, Ccdc6, Jmy, Wbp2, Ftl1, Dcaf12, Resf1, Clint1, Ranbp10, Jun, Eif1ad8,
Khnyn, Peds1, Fbxl20, Hmox1, Gstt2, Atp6v1d, Trak2, Gmpr, Snx9, Gypa, Ikbkg, Retreg2, Glul, Ermap, Klhl24, Lpin2, Susd6, Fbxo30, Cln8, Fam13b, Abhd2, Abi1, Arel1, Ccng1, Mfsd1,
Rsrp1, Ubap1, Frmd4a, Dapp1, Mtrnr2l7, Slc25a39, Dlgap4, Serinc3, B2m, Slc25a37, Sptb, Mafk, Klhl26, Tmem140, Atp6v0d1, Gpcpd1, Hbb-bt, Nbr1, Ulk1, Ezh1, Plxnc1, Usp32, Ppm1a, Prdx6, Riok3,
Tbc1d15, Sgip1, Padi3, Ndufa6, Vps11, Fbxo34, Kdm5b, Gnpda1, Slc16a10, Polg, Stx5a, Snap23, Ppp3ca, Bltp3a, Ctnna1, Ube2h, Npl, Eif1, Daam1, Ppp1r15a, Acss2, N4bp1, Phlda1, Ubxn7, Tmem14c,
Fermt3, Slc31a1, Otud5, Jund, Psme4, Sgsm3, Klf6, Rragd, Vcpip1, Bsdc1, Fam117a, Neurl3, Tnks, Wdr26, Psrc1, Sidt2, Man2b1, Sos2, Gtpbp2, Cln5, Add2, Slc12a6, Furin, Dcaf6, Serinc5,
Pnpo, Slc43a2, Tbc1d24, Eif1ad13, Cdkn1b, Dhrs11, Cdkn1a, Kdm6b, Atp2b4, Atf6, Atp6v0a1, Cmip, Zmat3, Mier1, Atg14, Zfp655, Plekho2, Ube2o, Degs1, Hba-a2, Gm9821, Arhgap23, Prex1, Kbtbd2, Atp6v1e1,
Ccnl1, Mff, Gypc, Prmt2ip, Zfpm1, Arfgef2, Zfp62, Lamp1, Cat, Clcn7, Eif1ad7, Slc46a3, Dennd4a, Ube2l6, Creg1, Synj1, Map1lc3b, Hycc1, Wsb2, Dennd2c, Pnpla7, Hipk1, Tnrc6b, Col18a1, Dnase2a,
Supt4a, Tcp11l2, Nsmaf, Slc44a2, Csf2rb2, Atp6v1b2, Chd2, Zfp874a, Pgm2l1, Ppp1cb, Npc2, Rb1cc1, Alas2, GM20721, Rnf145, Eif5b, Dusp16, Txnip, Rab18, Hbb-bh1, Zfp874b, Rsbn1l, Abtb1, Tmod3, Ap2m1,
Urod, Gcnt1, Stat5b, Mkrn1, Ank1, Prdx2, Tmem131, Herc1, Btn1a1, Inka2, Syngr1, Abcc5, Mvb12b, Mxd1, Retreg3, Ache, Ormdl3, Arid4b, Rab11fip1, Plekhm1, Sqstm1, Gpr146, Med13, Cdc42ep4, Zwint,
Atp6v0b, Frs2, Slc26a2, Mims2, Clk1, Heca, Pcmtd2, Zrsr2-ps1, Arpc1a, Arhgdib, Tfrc, Swt1, Igf2r, Lama5, Lmna, Garre1, Dazap2, Pnrc1, AW549877, Plin3, Blvrb, Mical3, Tbk1, Hbp1, Spns2,
Nt5c3, Lims1, Ccnl2, Hk1, Acbd5, Rere, Tef, Ip6k1, H1f2, Sord, Cpt1a, Clic1, Jak1, Ehd1, Egr1, Smim1, Gm29216, Ftl1-ps1, 4833420G17Rik, Tprg1l, Utrn, Ctsb, Noct, Tuba4a, Atg2a,
Inpp5k, Magi1, Ppp1r15b, Kmt2e, Ncoa3, Ncoa4-ps, Slc15a2, Fryl, Tor1aip2, Wdr7, Stk11, Trim56, Abcb10, Pink1, Rnf11, Eda2r, Mbp, Ctsd, Oaz1, Kmt5c, Naga, Cmas, Eif2ak1, Dctn2, Srxn1,
Tbc1d17, Mknk1, Slc4a1, Pcyt2, Btg2, Ankrd12, Tollip, Fbxw7, Picalm, St3gal2, Sirt2, Fam234a, Hipk2, Ypel5, Scamp5, Tbcel, Atp1b2, Atp5if1, Mdm2, Spg21, Bcl2l1, Mroh1, RP24-560O24, Nomo1, Ddah2,
Mxd4, Fhod1, Oga, Ctdsp2, Hacd3, Stk25, Rragc, Slc25a44, Kdm7a, Prr14l, Dctn6, Smim13, Selenow, Fnip1, Ndrg3, Tent5c, Pitpnm2, Klf13, Gnas, Ube2j1, Abhd4

Down-regulated or lower (495):
Abce1, AC149090, Acly, Actr2, Actr3, Ago2, AI314180, Anapc1, Anapc5, Ankrd13a, Ankrd27, Anp32a, Anp32b, Anp32e, Arpc1b, Arpc2, Asns, Asph, Atic, Atp13a3, Atp5f1a, Atp5f1b, Atp5f1c, Atrx, Baz1b,
Bclaf1, Btf3, Bub1b, Bzw1, Bzw2, C1qbp, Cad, Calm1, Calr, Canx, Caprin1, Cbx3, Cbx5, Ccna2, Ccnb1, Ccnd2, Cct2, Cct3, Cct4, Cct5, Cct7, Cct8, Cdca7, Cdca8, Cdk4,
Cdv3, Cers2, Cfl1, Chd4, Cmah, Cnbp, Cnot1, Coro2a, Cpd, Cpsf2, Cs, Cse1l, Csnk1a1, Ctnnb1, Ctps1, Ctse, Nopchap1, Dars1, Ddx1, Ddx18, Ddx21, Ddx27, Ddx39a, Ddx39b, Ddx3x,
Ddx46, Ddx5, Dek, Dhx15, Dhx9, Dkc1, Dld, Dnmt1, Dtymk, Ebna1bp2, Eef1b2, Eef1d, Eef1g, Eef2, Eftud2, Eif2s1, Eif2s2, Eif2s3x, Eif3a, Eif3b, Eif3c, Eif3d, Eif3i, Eif3l, Eif4a-ps4,
Eif4a1, Eif4a2, Eif4b, Eif4g1, Eif4g2, Eif4h, Eif5a, Eno1, Eno1b, Eprs1, Erdr1x, Ero1a, Etf1, Etnk1, Ewsr1, Farsb, Fasn, Fbl, Fkbp4, Flna, Fth1, Fubp1, Fus, G3bp1, Gapdh,
Gars1, Gart, Gata2, Gcn1, Gdi2, Ghitm, Gls, Gm10163, Gm10182, Kpna2rt, Gm10275, Gm10288, Atp6-ps, Gm15459, Gm15500, Rpl35rt, Gm21092, Gm21596, Gm4366, Ahcyl, Gm5641, Rps7-ps3, Gm7336, Gm7536, Gm8730,
Gm9531, Gm9794, Gnl2, Got2, Grb2, Gspt1, Gtpbp4, H2az1, H3f3a, H3f3b, Hcfc1, Hdgf, Hdlbp, Heatr1, Hells, Hjurp, Hmga1, Hmga1b, Hmgb1, Hmgb2, Hmgb3, Hmgcr, Hmgn1, Hmgn2, Hnrnpa1,
Hnrnpa2b1, Hnrnpa3, Hnrnpab, Hnrnpc, Hnrnpd, Hnrnpf, Hnrnph1, Hnrnpk, Hnrnpm, Hnrnpu, Hsp90aa1, Hsp90ab1, Hsp90b1, Hspa4, Hspa8, Hspa9, Hspd1, Hspe1, Huwe1, Iars1, Impdh2, Ipo5, Ipo7, Itga4, Ivns1abp,
Kars1, Khdrbs1, Kif11, Kit, Kpnb1, Larp1, Lars1, Lbr, Ldha, Lgals1, Lig1, Limd2, Lmnb1, Lonp1, Lrrc59, M6pr, Mat2a, Matr3, Mbnl1, Mcm2, Mcm3, Mcm4, Mcm5, Mcm6, Mcm7,
Mdh2, Mdn1, Metap2, Mid1, Mki67, Mlec, Msn, mt-Atp6, mt-Co1, mt-Co2, mt-Co3, mt-Cytb, mt-Nd1, mt-Nd2, mt-Nd4, mt-Nd5, mt-Nd6, Mt2, Mtdh, Mthfd1, Mthfd1l, Myb, Mybbp1a, Myh9, Naa50,
Naca, Nap1l1, Nars1, Nasp, Ncapd2, Ndc1, Ndufs1, Nedd4, Noc2l, Nolc1, Nono, Nop56, Nop58, Npm1, Nsun2, Nucks1, Nucleolin, Nup155, Nup205, Odc1, P4hb, Pa2g4, Pabpc1, Pabpc4, Paics,
Parp1, Pcbp2, Pcm1, Pcna, Pds5a, Pebp1, Pfn1, Pgam1, Pgk1, Phb2, Gpi1, Pkm, Plek, Pnn, Ppia, Prpf19, Prpf40a, Prpf8, Prrc2c, Psat1, Psip1, Psma3, Psma6, Psma7, Psmd1,
Psmd2, Ptbp1, Ptges3, Ptma, Ptpn7, Rac1, Rack1, Rad23b, Ran, Ranbp1, Rbbp4, Rbbp7, Rbm25, Rbm3, Rbm39, Rcc2, Rdx, Rif1, Rpa1, Rpl10, Rpl10a, Rpl10a-ps1, Rpl11, Rpl13, Rpl13a, Rpl14,
Rpl14-ps1, Rpl15, Rpl17, Rpl18, Rpl18a, Rpl19, Rpl21, Rpl22, Rpl23, Rpl23a, Rpl24, Rpl26, Rpl27-ps3, Rpl27a, Rpl3, Rpl3-ps1, Rpl30, Rpl31, Rpl32, Rpl35a, Rpl36a, Rpl36al, Rpl37a, Rpl4, Rpl41,
Rpl6, Rpl7, Rpl7a, Rpl8, Rpl9, Rplp0, Rplp1, Rplp2, Rpn1, Rpn2, Rps10, Rps11, Rps12, Rps12-ps3, Rps13-ps1, Rps14, Rps15, Rps15a, Rps16, Rps17, Rps18, Rps19, Rps2, Rps2-ps10, Rps20,
Rps21, Rps23, Rps23-ps1, Rps24, Rps25, Rps26, Rps27a, Rps29, Rps3, Rps3a1, Rps3a2, Rps3a3, Rps4x, Rps5, Rps6, Rps6-ps4, Rps7, Rps8, Rps9, Rpsa, Rpsa-ps10, Rrm1, Rrm2, Rsl1d1, Ruvbl2,
Sae1, Scd2, Sdha, Serbp1, Set, Setdb1, Sf1, Sf3a1, Sf3a3, Sf3b1, Sf3b2, Sf3b3, Sfpq, Shmt2, Sipa1l1, Slc25a3, Slc25a5, Slc3a2, Slc7a1, Smarca5, Smc1a, Smc2, Smc4, Snrnp200, Snrpb,
Snx5, Srrm1, Srsf1, Srsf10, Srsf2, Srsf3, Srsf5, Srsf6, Srsf7, Ssb, Ssr1, Ssrp1, Stip1, Sub1, Supt16, Suz12, Syncrip, Tagln2, Tardbp, Tars1, Tcea1, Tcof1, Tcp1, Tfdp1, Thrap3,
Tkt, Tln1, Tmpo, Tnfaip2, Tnpo1, Tomm20, Tomm70a, Top2a, Topbp1, Tpi1, Tpm3-rs7, Tpr, Tra2b, Trim28, Tuba1b, Tubb5, Txlna, Txn1, U2af2, U2surp, Uba2, Ubr5, Uck2, Uhrf1, Uqcrc1,
Uqcrc2, Usp1, Utp20, Vars1, Vcp, Vdac2, Vps13c, Wdr12, Wdr43, Wdr75, Xpo1, Xpot, Yars1, Ybx1, Ybx3, Ywhab, Ywhae, Ywhaz, Zfp106
